Gene set: Il10 KO mouse GSE2172 sample 1106
Species: Mus musculus
Database: Enrichr library Gene Perturbations from GEO
Study: GSE2172
Set type: genes differentially expressed after knockdown, knockout, mutation or overexpression of the named gene
Resource: http://www.ncbi.nlm.nih.gov/geo/

Up-regulated or higher (354):
Trir, Snu13, AW112010, Coa3, Hsp90ab1, H2-Aa, Reg3g, Rab18, Hspa1b, Atp5mj, Hspa5, Arf4, Vasp, Sfn, Ybx1, Muc17, Tmem97, Psmb10, Pdha1, H2-K1, Ociad1, App, Adam28, Vps4b, Idh1,
H2-K2, Cd74, H2-Ab1, Ahnak, Arpc4, Rps3, Arpc2, Psma4, Sumo1, Tmsb10, Pgk1, Rpl28, Gnb2, Gpx2, Rps2, Slc44a4, Blnk, Rnf10, Lgals3bp, Rrbp1, Atp11a, Gtpbp2, Anxa11, Mid1ip1, Uba2,
Emp1, Ppp2r1a, Pnp, Try5, Rhpn2, Cdhr5, F11r, Chchd10, Cela1, Dynlt1a, Slc35b1, Amy2a5, Rhob, Pxk, Cd164, Hmgcs1, Rpl21, Prdx6, Pcbp1, Bak1, Rab11a, Casp7, Irf1, Papss2, Flii,
Efnb2, Hspa8, Slc3a2, Cmpk1, Ldlr, Eef2, Sgk1, Gorasp2, Hsph1, Npm1, Plet1, Rac1, Fos, Atp5f1a, Scd2, Rere, Fkbp5, Fkbp8, H2-T18, Itgb1, Edem3, Itgb4, Cldn3, Rps3a1, Cd14,
Vil1, Noct, Prr13, Clic1, Igtp, Klf4, Epn1, Fcgbp, Upp1, Rnaset2a, Arf1, Naga, Gnai3, Ubc, Dnaaf10, Cldn7, Lgals3, Ogdh, Tradd, Dnajb6, Larp1, Adamdec1, Hif1a, Lrrc59, Fkbp4,
Mal, Rps26, Rps5, Snx3, Alas1, Sec61g, Sfxn1, Tmod3, Cd38, Brk1, Ctnnb1, Cdx1, Manf, Ifi47, Actn4, F2rl1, Tgtp1, Elf3, Oga, Tmed3, Sdhc, Nnt, Ldha, Retnlb, Igkc,
Plk3, Arfgef1, Csnk1g2, Ctrb1, Psmb9, Ftl1-ps2, Myh14, Shroom3, Saa2, Krt19, Mapk6, Nr1h4, Atp5f1c, Kras, Psma2, Selenot, Capn5, H3f3a, Txnrd1, Hmgcl, Taf10, Dsp, Psme2, Mrps24, Irf8,
Cdc42se1, St6galnac6, Myo1d, Pgam1, Fxyd3, Mcfd2, Actr3, H2-Q7, Sdhd, Mcl1, Ywhah, Ppia, Hdgf, Hspd1, Top1, Sumo3, Rps27rt, Lpp, Ly6c1, Calm1, Rpl10a, Amy2a4, Kmt5a, Ca4, Ctnnd1,
Anxa2, Lrba, Cs, Myh9, Nherf1, Hprt1, Trim28, Ptbp3, Ran, Irgm2, Iigp1, Tax1bp1, Sqle, Cyfip1, Skic8, Flnb, Hspe1, Psme1, Dynll1, B2m, Gspt1, Clptm1, Usp2, H3f3b, Il10rb,
H2-D1, Nop10, Sypl1, Bcl3, Mdh2, Ezr, Tm9sf2, Cpne3, Lta4h, Coro1c, Erdr1x, Gsk3a, Epcam, Rab8a, Psmb8, Rps17, Acsl5, Lmna, Pnrc2, Krt20, Psma3, Atp6v1g1, Pdcd6ip, Atp2a3, Ly6e,
Pabpc1, Cltc, Rbm3, Rbbp7, Prss3b, Ywhaz, Klf5, Spdef, Golm1, Creb3l1, Chd4, Jund, Ptma, Lasp1, S100a11, Cdc50b, Lmo7, Reg3b, H2-Eb1, Nucb1, Nus1, Gbp2, Higd2a, Cdk2ap1, Rps11,
Tpi1, Hsp90b1, Cpt1a, Actg1, Fam120a, Nckap1, Ifitm3, Gm11847, Erh, Ier2, Arl1, Ptp4a1, Csnk1a1, Ca2, Rars1, Rpl22l1, Pptc7, Muc13, Spint1, Srsf2, Spink4, Elob, Xbp1, Sqor, H2-Q1,
Myadm, Serp1, Psma5, Rbm42, Gk, Fdft1, Pde9a, Eif4a3, H2-Q2, Vmp1, Ptp4a2, Ly6g, Plac8, Ndrg1, Rars2, Try10, Akr1c13, Gng5, Gnai2, Rnf145, Litaf, Fasn, Arhgdia, Atp6v0d1, Pcna,
Rack1, Cideb, Sat1, Ctss, Smad1, Ly6a, Prkcd, Prdx1, Plp2, Cebpd, Llgl2, Cd24a, Gpi1, Phb2, Anxa1, Tob1, Hspa1a, Plac9, Sri, Erp44, Gpd2, Selenof, Tuba1b, Pcbp2, Nisch,
Slc12a2, Cox7b, Uqcrc1, Jup

Down-regulated or lower (246):
Gm6570, Slc35b2, Dbi, Atp6v0c, Papss1, Entpd4, Nupr1, Gm10221, Rps24, Ethe1, Klk1, Prss30, Acaa1a, Pigr, Ndufv1, Aldh1a1, Map1lc3b, Fmc1, Rps7, Gabarapl1, Tgoln1, Tspo, Aoc1, Tnni1, Sprr2i,
Klk1b1, Pgm2, Snrpb, Prss32, Hao2, Tpt1, Psmd7, Akr1b8, Sft2d1, Uqcrc2, Surf4, Gstm1, Tgoln2, Sprr2e, Ppib, Txnip, Sprr2b, Scarb2, Abcb1a, Rnf167, Igkj1, Tpm1, Retreg1, Cd63, Atox1,
H2ac6, Sec63, Zg16, Fcf1, Eef1a1, Ndufa5, Anapc5, Abcd1, Krt8, Timm17b, Klk1b5, S100a6, Yipf4, Ang3, Gpr15lg, Slc60a1, Fabp2, Dio1, Ank, Rps10, Lamp1, Laptm4a, Ckb, Hcfc1r1, Mir686,
Ctsd, Cd9, Klk1b22, Syngr2, Itm2c, Chgb, Adh1, Prdx3, Sod1, Klk1b26, Aco2, Zwint, Col3a1, Rpl19, Prnp, Retreg2, Sprr2a1, Ca1, Pttg1ip, Plin2, Mtch2, Fth1, Cox7c, Hint1, Lama3,
Atp5pf, Mptx1, Cirbp, Psmd9, Cyp4b1, Cyp2d12, Tmed4, Rpl23a, St3gal6, Rps6, Ndufc1, Echs1, Coro1b, Crip1, Mettl26, Rpl34, Abcc3, Ifi27, Rpl8, Slc25a4, Maea, Rpl13, Gstk1, BC004004, Rpl41,
Arln, Scamp1, Grcc10, Uqcrh, Hk1, Uqcrb, Ubb, Sema4a, Sun2, Tmem250, Prelid3b, Atp5mk, Smpdl3a, H1f2, Tagln, Tcn2, Actg2, Pigk, Ssna1, Rps27a, Csf3, Macf1, Ramp1, Fn1, Myl12a,
Sgpp1, Dusp2, Vamp8, Galnt10, Snx4, Snrpe, Maoa, Sdhb, Clk1, Suclg2, Cnn1, Cox6c, Rpl14, Tgm3, Rpl37, Imp3, Ugt1a10, Cmbl, Gucd1, Lgals1, Ndufa9, Cystm1, Psen1, Ypel3, Copa,
Scin, Slc51a, Ndufa11, Ginm1, Polr2f, Hpgd, Wfdc2, Xist, Qdpr, Mylk, Cstb, Hadh, Csrp1, Uqcr11, Cog6, Cyp2c67, Dsg2, Myl12b, Mt1, Atp6v0e2, Uvrag, Ggh, LOC674800, Arl6ip1, Ccnb2,
Atp5if1, Prss23, Clca1, Dpep1, Eno3, Ndufa6, Rpl5, Selenbp1, Rps28, Klk1b9, B4galnt2, Atraid, Unc50, Tff3, Gne, Pck1, Ctse, Ugdh, Sycn, Serinc3, Rpl37a, Fhl1, Rin2, Acaa2, Ndufa7,
A4galt, Hadhb, Jtb, Rplp0, Ablim1, Sult1d1, Ndufb5, Uqcr10, Eln, Rhoc, Ndufb7, Selenbp2, Ech1, Tex264, Slc20a1, Rabac1, Lgals4, Ndufb6, Gstp1, Arl2bp, Tmsb4x
